4-Nonylphenol-200 mg/kg in Corn Oil-Rat-Kidney-3d
Rattus norvegicus, Enrichr library DrugMatrix

Set type: genes differentially expressed in rat or human cells and tissues after a compound
Resource: https://ntp.niehs.nih.gov/drugmatrix/

Up-regulated or higher (303):
Abcb10 Acaa1b Acaa2 Acadl Acadm Acads Acox1 Acp5 Acss2 Acta2 Actl6a Adora3 Agpat1 Ahcy Ak3 Ak4 Akr1b15 Akr7a3 Alad Amacr Ankrd13c Anp32e Anpep Anxa5 Apoo
Arhgap27 Arl2bp Aspg Atp2b1 Atp5mc2 Atp6ap2 Atp6v1h Bckdhb Bpgm Bri3 Calm2 Canx Capn15 Cbs Ccng1 Cdc50a Cdhr5 Cdo1 Cfl1 Chd1l Chst10 Churc1 Cldn3 Clns1a Cnn3
Cnot2 Commd9 Cops2 Cops4 Cox18 Cox5a Creg1 Crem Cryab Cs Csad Csrp1 Ctbp1 Ctsh Cyb5b Dcxr Defb1 Dek Dhtkd1 Dio1 Dpp7 Dusp3 Eef2 Egf Eif4a1
Emc3 Enpep Entpd4 Entrep3 Ephx1 Espn Ethe1 Etnk1 Exosc4 Ezr Faap24 Fam107b Fam120a Farsb Fhl1 Fibp Ftcd Fxyd2 Fzd5 G6pc1 Gadd45a Galnt11 Gamt Gclc Gclm
Ghdc Glod5 Glyr1 Gnmt Gnptg Gpm6a Gpx3 Gsta2 Gstm1 Gstp1 Guk1 Haao Hacl1 Hadhb Haus7 Herpud1 Hmga2 Hmgn3 Hnmt Hnrnpk Hp1bp3 Hrg Ibsp Il33 Immt
Inhbe Ints14 Ipmk Irak2 Irf2bpl Itgb1 Itm2c Jtb Kat2b Kdelr1 Kiaa1191 Kmt2b Ldhd Lgalsl LOC103690178 Lyplal1 Macrod1 Macroh2a1 Man2c1 Mapk6 Me1 Mettl3 Mfn2 Mgat3 Mif
Miga2 Mlycd Mpst Mrpl18 Mrpl28 Mrpl46 Mrps7 Mtarc2 Mtmr6 Myh9 Ndrg1 Ndufb10 Ndufv2 Nedd4l Nedd8 Nek7 Nherf1 Nlgn2 Nme2 Nomo1 Nr1h4 Nup35 Odc1 Ola1 Ostf1
Ovca2 P4hb Pabir1 Papolb Pbld1 Pccb Pck1 Pck2 Pdcd6ip Pdia3 Pdk2 Pecr Per1 Pex11a Pgam1 Pgk1 Pklr Plpbp Popdc2 Ppfibp1 Ppp1cb Ppp1cc Ppp2ca Psma5 Psmc1
Psmd12 Ptcd3 Pttg1ip Purb Rab11a Rab11fip5 Rab2b Rack1 Ranbp1 Rap1gap Rb1 Rbis Rbp1 Retsat Rfk Rfwd3 RGD1561181 RGD1565889 Rheb Ripk4 Rnf19a Rpl10 Rps15 Rps17 Rps19
Rps20 Rps3a Rpsa Rtl8a Sccpdh Selenof Septin4 Serpina3c Sert1 Sesn1 Sgta Shmt2 Slc22a12 Slc22a19 Slc22a2 Slc25a10 Slc25a25 Slc27a2 Slc29a3 Slc35e3 Slc37a4 Slc38a2 Slc38a3 Slc3a1 Slc7a12
Slco1a1 Smad5 Smim7 Smpd1 Snrnp27 Snrpel1 Snx3 Sod1 Sod2 Spp1 Sptbn1 Stt3b Sub1 Sugp2 Sypl1 Tfrc Tgoln2 Timm10 Tm9sf1 Tmed2 Tmem14c Tmem183a Tmem250 Tmem252 Tpt1
Trak1 Tram1 Tsc22d1 Tsc22d3 Tsku Txndc12 Txndc15 Uap1l1 Ube2b Ube3c Ugp2 Upb1 Urod Use1 Uso1 Vdac3 Vdr Vmp1 Vps25 Vps51 Wdr12 Wdr13 Wls Wsb2 Xpo7
Xylb Zfp36 Znrf1

Down-regulated or lower (297):
Abcb6, Abhd14b, Abhd17c, Acat1, Acbd3, Acsm2, Adamts1, Adi1, Adprs, Auh, Agxt2, Aifm1, Akap17a, Akr1a1, Aldh6a1, Anapc11, Ankmy2, Anp32a, Apcs, Apoe, Aqp7, Arpc1a, Atp1b1, Atp5f1a, Atp5f1c,
Atp5f1d, Atp5mc1, Atp5mc3, Atp5po, Atp6v0e2, Atp6v1c1, Banf1, Bdh2, Bkgd, Bloc1s2, Bnip3l, Btf3, Btg2, Bzw1, C13h1orf115, C18h18orf32, C20h6orf136, Calb1, Calml4, Cavin3, Ccdc47, Ccl6, Cd302, Cd63, Cd74,
Cdc42, Cert1, Cisd1, Cln6, Clp1, Clpx, Cltrn, Cmbl, Coa5, Col4a1, Col4a5, Col6a3, Comt, Coprs, Cotl1, Cox14, Cox19, Cox7a2l, Cpq, Crtap, Cryz, Cstb, Ctdsp1, Ctsd, Cul3,
Cuta, Cx3cl1, Cxcl12, Cxxc5, Cycs, Cyp4a8, Dcn, Ddc, Degs1, Dhrs1, Dnpep, Dram2, Dusp7, Dync1li2, Eef1b2, Eif3g, Eif5, Ephx2, Esd, Etf1, Fahd1, Fbln5, Fbxw5, Fcf1, Fh,
Folr1, Fos, Fth1, Fuom, Furin, G0s2, Gal, Galm, Gatm, Glul, Glyatl2, Gnb1, Grhpr, Gspt1, Gsta3, Gstt3, H1f0, Hadh, Hao2, Hbs1l, Hmgb2, Hmgn1, Hnrnpm, Hprt1, Hspa8,
Hspe1, Iah1, Id3, Idh3g, Igfbp5, Ing4, Inmt, Jade1, Junb, Kcna2, Kctd6, Kgd4, Kifc1, Klk1b3, Krt7, Lactb2, Lamb1, Lamp1, Lamtor2, Larp4b, LOC100125365, LOC302085, LOC685548, Lrp1, Lrp2,
Lrpap1, Lsm14a, Ltbp4, Maf, Maf1, Manbal, Marchf6, Marcks, Mat2b, Mgst1, Mpc1, Mpnd, Mrpl15, Mrpl16, Mrpl30, Mrpl32, Mrpl42, Mrpl53, Mrps12, Mrps25, Msrb1, Mtch2, Mtx2, Myadm, Ndufa3,
Ndufa5, Ndufb11, Ndufb5, Ndufb8, Ndufs2, Nedd4, Nfib, Nptxr, Nrep, Nsmaf, Nudt16l1, Oplah, Osgin1, Pacc1, Pah, Park7, Pcbp1, Pdzk1ip1, Pef1, Pfdn1, Phb2, Pkig, Plac8, Plbd2, Podxl,
Pop7, Ppp1ca, Ppp3ca, Prc1, Prdx1, Proc, Prph, Psmd4, Psph, Ptpn11, Pts, Puf60, Pyroxd2, Rarres2, Rbbp7, Rbm8a, Rbpms2, Rere, Rexo2, RGD1563521, Rhoc, Rnasek, Rnf10, Rnf5, Rnls,
Rnps1, Rpl12, Rpl23, Rpl29, Rpl32, Rpl6, Rps11, RT1-Da, Sdhb, Selenop, Septin2, Sf3b2, Sft2d1, Slc19a1, Slc22a18, Slc25a4, Slc3a2, Slc40a1, Slc4a4, Slc66a2, Slc7a7, Slc7a9, Smim14, Snrpb, Snw1,
Sparc, Spp2, Srrm2, Srsf5, Ssr2, Stmn1, Stmp1, Sult1c2a, Dst, Sumo3, Tagln, Tagln2, Taldo1, Tardbp, Tbca, Tceal9, Tcp1, Tff3, Tgm2, Tmem126a, Tmem147, Tmem176a, Tmem205, Tmpo, Tnc,
Tns1, Tpm2, Tpm4, Trap1, Trappc1, Trim35, Tubb4b, Tubb5, Txnip, Ubl3, Ubqln1, Uqcrc2, Uqcrh, Urm1, Vegfa, Wbp2, Wdr83os, Wfdc2, Ybx3, Zfand6, Zfp36l1, Zfp36l2
